Organism: Rattus norvegicus
Source: Enrichr library DrugMatrix
Set type: genes differentially expressed in rat or human cells and tissues after a compound
Resource: https://ntp.niehs.nih.gov/drugmatrix/

Up-regulated or higher (295):
Copz1 Zdhhc20 Myo9b Cideb Abcb10 Atp1b1 Mmp2 Rfc5 Mpp1 Dynll2 Cdkn1c Espn Rabl6 Clic2 Dnpep Ndufb11 Med1 Cyp51 Mxd4 Slc6a8 Bmpr2 Ackr3 Atp6v1c1 Spon1 Anxa1
Odc1 LOC120101643 Zdhhc3 Cisd2 Atp6v0b Atp5mc3 Tob2 Wbp1l Cavin1 Cipc Zeb1 Akr1b15 Vapb Dnajb9 Gpx3 Ctsl Sf3b2 Gldc Psma4 Tsku Cdc42 Tmem176a Pgap2 Ddx24 Wdr37
Adora3 Cul3 Gsta2 Palm2akap2 Creg1 Cd63 Dgkg Rbsn Galm Slc29a3 Peds1 Rhoa Pcmtd2 Desi2 Depp1 Marcks Cbx6 Papola Gda Snx5 Inhbe Uty Cblb Mgat3 P4ha1
Bsg Plagl1 Utp3 Mgll Paics Tubb4b Csde1 Mrpl45 Il6st Nf1 Camk2n1 Gstt3 Trappc5 Sc5d Rtl8a Ghdc Rpp14 Clcn1 Msl2 Klf9 Casr Abcc1 Eps8 Zfp354a Abcc4
Fos Scn4a Dusp2 Comt Slc7a12 Dst Tsc22d1 Nat8f3 Tmem252 Mrps5 Ednrb Zcchc7 Gpr21 Alcam Efr3a Chd4 Dnajc3 Tpp1 Ctss Cyp4a8 Man2a1 Irf2bpl Per1 Agtrap Ccnt2
Uap1l1 C1qb Mtmr9 Slc4a4 LOC682217 Faap24 Ccdc86 Cyp26b1 Rab8b Dcn Glul Slc17a5 Tacr1 Rps19 Plpp3 Stx7 Chst10 Adamts1 Maf Brd2 Gdf15 Add3 Pdlim5 Zfp36 Rhoc
Anp32a Prelid1 Ahdc1 Atp6v1a Banf1 Pecr Hmga2 Vdr Zbtb7a Mef2a Qki Top1 Ybx1 Adap2 Canx S100a16 Etf1 Itm2c Baat Tagln Vmp1 Msrb1 Scd2 Gapvd1 Pdpk1
Rac1 Lamp2 Nt5e Lman1 Cdk19 Cd47 Galnt2 Rnf166 Klf7 Ppargc1a Oxr1 Rin2 Sars1 Fkbp5 Hipk2 Dao Tnpo3 Adipor2 Ddx6 Rcor1 Cxcl16 Plaa Ddc Hip1 Cxxc5
Ptprj Glod5 C1qa Popdc2 Tcf4 Stt3b Nptxr Nfib Hrg Ints13 Loxl2 Mrpl43 Pdia3 Sertad2 Cldn7 Ube2g1 Irf7 Tor1aip1 Nsmaf Ppp4r3a Eif3a Atp2b1 Yme1l1 Map3k12 Klf4
Capn15 Swi5 Srrm2 Mrpl18 Lgals3bp Serpini2 Npm1 Abi1 Pum1 Ppp3ca Enpp1 S100a9 Ccn2 Emc3 Usp7 Gpatch8 Slc7a9 Btg2 Tagln2 Usp2 Trio Ca2 Asxl1 Prlr Pals1
Cpne3 Msi2 Tsn Camk2g Bcr Hspa5 Avpr2 Stat3 Gadd45a Mtdh Nr2f2 Klf6 Rbm25l1 Tns1 Cpd Tmed9 Lrp6 Mau2 Vps51 Igsf11 Secisbp2l Sert1 Apoe Rai14 Dapk1
Arhgef12 Jun Pacc1 Nlgn2 Cldnd1 Cdc50a Wdfy1 Gsta3 Tnf Cox5a Tyrobp Igfbp5 Ak3 Ube2b Pabir1 Fads1 Ctsd Tsc22d4 C1qc Lamp1

Down-regulated or lower (305):
Ivns1abp, Nid2, Ewsr1, Anpep, Hao2, Guk1, Acadvl, Akr7a3, Sumo3, Ubqln1, Ahcy, Rpl32, Ethe1, Acaa2, Cstb, Psmd2, Slc35b3, Mdh2, Decr1, Hbs1l, Sostdc1, RGD1561181, Esd, Ezr, Gc,
Dhtkd1, Hnmt, Slc25a10, Ndufs2, Calm2, Defb1, Gatm, Selenop, Lrp2, Kdelr2, Upb1, Shmt2, Pts, Eps8l2, Atp5f1c, Hipk1, Marchf6, Perp, Bri3, Mif, Clcnka, Rheb, Gsr, Id2, Tmbim6,
Ndrg1, Ndufs7, Rps17, Slco1a1, Ogt, Aadat, Acadm, Prph, Nipsnap1, Hadh, Galnt11, Slc22a2, Vdac3, Slc2a5, Rnasek, Cisd1, Atp5po, Eif3h, Nek7, Eci3, Nrep, Chmp5, Rab29, Oplah, Kank1,
Mfn2, Tgm2, Samm50, Bkgd, Luc7l2, Cryab, Spcs3, Cryz, Cycs, C10h5orf15, Mtmr6, Abhd14b, Coa5, Cmbl, LOC103690178, Nudt4, Ccdc47, Fmo3, Ppfibp1, Septin4, Acss2, Acy1, Dio1, Myh9, Clpx,
Tm9sf2, Thada, Fbp1, Dram2, Gstp1, Dpp4, UGT1A6, Mgat4b, Hnrnpm, Prdx1, Ndufv2, Sptbn1, LOC302085, Rnf128, Mrfap1, Atp5mf, Rack1, Rpl29, Atp5mc1, Slc39a8, Ppp1r1a, Gnb1, Rdh16, Gclc, Fbxo9,
Furin, Kiaa1191, Osgin1, Slc22a5, Cfap20, Kat2b, Churc1, Tbce, Iah1, Tmem205, Psph, Bmal1, Higd2a, Lactb2, Apoo, Fmc1, Dynll1, Rmnd5a, Nit1, Egf, Rrp7a, Zfp638, Ccs, Pyroxd2, Mccc1,
Ndufa10l1, Lrpprc, Rps3a, Haao, Ppp1cc, Ccni, Cyb5a, Rps6, C1qbp, G0s2, Apcs, Spp1, Ppp2cb, Sdcbp, Clta, Slc25a30, Ppp1r1b, Sod1, Pck1, Gclm, Hnrnpk, Btbd1, Lypla1, Cltrn, Sec31a,
Rab11a, Nfe2l2, Pah, Trappc6a, Dstn, Fh, Ndufa5, Ggh, Chtopl1, Dhrs1, Pgam1, Khk, Micos10, Mpc1, Ephx2, Sparc, Ndufb7, Crat, Pbld1, Lrpap1, Atp6v0e2, Acaa1b, Ndfip1, Rap1gap, Id3,
Fth1, Stmn1, Pcbp1, Smim7, Sub1, Tmem150a, Etnk1, Eif5, Amfr, G6pc1, Pttg1ip, LOC685548, Slc38a2, Cela1, Use1, Eif4g2, Nherf1, Me1, Hacl1, Rida, Cox7b, Slc6a18, Ankrd13c, Tpt1, Nubp1,
Adtrp, Tgoln2, Ak4, Wdr13, Inmt, Rps11, Ldhal1, Thnsl2, Umod, Anxa5, Slc16a1, Adss2, Cltc, Macroh2a1, Cth, Ehhadh, Immt, Zfand6, Mdh1, Grhpr, Rps8, Cndp1, Cdo1, Tff3, Tln1,
Clk4, Aspg, Dmgdh, Nme2, Taldo1, Cnn3, Ppp1cb, Prss8, Nnt, Acox1, Pgap6, Ldhb, Col4a5, Rere, Stard7, Hmgb1, Scp2, Calm3, RGD1564906, Ftcd, Etfb, Rraga, Dek, Sephs2, Smad5,
Prdx2, Atp6ap2, Bcas2, Aldh6a1, Hadhb, Snw1, Chordc1, Atp5f1a, Hspe1, Tpcn1, Slc3a1, Rbm39, Chchd3, Fxyd2, Aifm1, Chpt1, Fam20c, Xpo7, Rpl23, Plau, Gamt, Txn1, Btf3, Hdac6, Dusp7,
Acadl, Uqcrh, Cubn, Col4a1, Ppp2ca

Gene set: Penciclovir-1200 mg/kg in Corn Oil-Rat-Kidney-5d
